Gene set: Resveratrol_HS-578T
Species: Homo sapiens
Database: Harmonizome dataset Tahoe Therapeutics Tahoe 100M Perturbation Atlas
Description: Resveratrol perturbation in HS-578T cell line (Tahoe Therapeutics)
Set type: drug perturbation
Association: gene-drug perturbation associations by differential expression of gene following drug perturbation
Measurement: gene expression by RNA-seq

Increased expression (100):
- IGFBP3 (insulin like growth factor binding protein 3)
- VEGFA (vascular endothelial growth factor A)
- COL6A3 (collagen type VI alpha 3 chain)
- NKAIN3 (sodium/potassium transporting ATPase interacting 3)
- TRIO (trio Rho guanine nucleotide exchange factor)
- CDH13 (cadherin 13)
- NAV2 (neuron navigator 2)
- JARID2 (jumonji and AT-rich interaction domain containing 2)
- CXCL8 (C-X-C motif chemokine ligand 8)
- EXT1 (exostosin glycosyltransferase 1)
- DOCK5 (dedicator of cytokinesis 5)
- ZBTB20 (zinc finger and BTB domain containing 20)
- PDE10A (phosphodiesterase 10A)
- CADM1 (cell adhesion molecule 1)
- SPOCK1 (SPARC (osteonectin), cwcv and kazal like domains proteoglycan 1)
- SEMA5A (semaphorin 5A)
- LOXL2 (lysyl oxidase like 2)
- HIPK2 (homeodomain interacting protein kinase 2)
- CLMP (CXADR like cell adhesion molecule)
- GBE1 (1,4-alpha-glucan branching enzyme 1)
- YWHAZ (tyrosine 3-monooxygenase/tryptophan 5-monooxygenase activation protein zeta)
- RND3 (Rho family GTPase 3)
- ATP13A3 (ATPase 13A3)
- SUPT3H (SPT3 homolog, SAGA and STAGA complex component)
- GOLGA4 (golgin A4)
- ASAP1 (ArfGAP with SH3 domain, ankyrin repeat and PH domain 1)
- FNIP1 (folliculin interacting protein 1)
- AGAP1 (ArfGAP with GTPase domain, ankyrin repeat and PH domain 1)
- LPP (LIM domain containing preferred translocation partner in lipoma)
- SLC5A3 (solute carrier family 5 member 3)
- PTK2 (protein tyrosine kinase 2)
- YEATS2 (YEATS domain containing 2)
- FMNL2 (formin like 2)
- PLEC (plectin)
- GOLGB1 (golgin B1)
- PPP1R15A (protein phosphatase 1 regulatory subunit 15A)
- MMAB (metabolism of cobalamin associated B)
- MRPS6 (mitochondrial ribosomal protein S6)
- TMEM165 (transmembrane protein 165)
- AKAP9 (A-kinase anchoring protein 9)
- EGFR (epidermal growth factor receptor)
- MLF1 (myeloid leukemia factor 1)
- RERE (arginine-glutamic acid dipeptide repeats)
- CMIP (c-Maf inducing protein)
- SIPA1L3 (signal induced proliferation associated 1 like 3)
- ITPR1 (inositol 1,4,5-trisphosphate receptor type 1)
- TTC3 (tetratricopeptide repeat domain 3)
- EFNA5 (ephrin A5)
- PSD3 (pleckstrin and Sec7 domain containing 3)
- KCNMA1 (potassium calcium-activated channel subfamily M alpha 1)
- VPS13B (vacuolar protein sorting 13 homolog B)
- BTBD9 (BTB domain containing 9)
- ST3GAL1 (ST3 beta-galactoside alpha-2,3-sialyltransferase 1)
- PALM2AKAP2 (PALM2 and AKAP2 fusion)
- GJA1 (gap junction protein alpha 1)
- NAV1 (neuron navigator 1)
- BACE2 (beta-secretase 2)
- ESYT2 (extended synaptotagmin 2)
- ABCA1 (ATP binding cassette subfamily A member 1)
- AHNAK (AHNAK nucleoprotein)
- MACF1 (microtubule actin crosslinking factor 1)
- RLF (RLF zinc finger)
- IGF2BP2 (insulin like growth factor 2 mRNA binding protein 2)
- ZCCHC7 (zinc finger CCHC-type containing 7)
- FNDC3B (fibronectin type III domain containing 3B)
- SHB (SH2 domain containing adaptor protein B)
- DPYD (dihydropyrimidine dehydrogenase)
- HIVEP2 (HIVEP zinc finger 2)
- GRB10 (growth factor receptor bound protein 10)
- MTSS1 (MTSS I-BAR domain containing 1)
- NFATC2 (nuclear factor of activated T cells 2)
- ZNF292 (zinc finger protein 292)
- NALF1 (NALCN channel auxiliary factor 1)
- AKT3 (AKT serine/threonine kinase 3)
- TPM4 (tropomyosin 4)
- HMGA2 (high mobility group AT-hook 2)
- FTH1 (ferritin heavy chain 1)
- KDM4C (lysine demethylase 4C)
- ERRFI1 (ERBB receptor feedback inhibitor 1)
- PJA2 (praja ring finger ubiquitin ligase 2)
- EMP1 (epithelial membrane protein 1)
- ATXN1 (ataxin 1)
- SYNJ2 (synaptojanin 2)
- DLG1 (discs large MAGUK scaffold protein 1)
- CD109 (CD109 molecule)
- TRAM1 (translocation associated membrane protein 1)
- EVI5 (ecotropic viral integration site 5)
- RPS6KA5 (ribosomal protein S6 kinase A5)
- RUNX1 (RUNX family transcription factor 1)
- RABGEF1 (RAB guanine nucleotide exchange factor 1)
- ETS1 (ETS proto-oncogene 1, transcription factor)
- AMPD3 (adenosine monophosphate deaminase 3)
- ARHGAP22 (Rho GTPase activating protein 22)
- DIP2C (DIP2 acetate--CoA ligase C (putative))
- ANXA1 (annexin A1)
- NR3C1 (nuclear receptor subfamily 3 group C member 1)
- SBF2 (SET binding factor 2)
- PAG1 (phosphoprotein membrane anchor with glycosphingolipid microdomains 1)
- TNKS (tankyrase)
- HIPK3 (homeodomain interacting protein kinase 3)

Decreased expression (100):
COL1A1, GAPDH, HSPA5, SPARC, TMSB10, VIM, ENO1, FN1, TIMP3, UBC, CALR, HSP90B1, PTMA, LDHA, HSP90AA1, MARCKS, COL1A2, SERPINE1, CD44, ASPH, HSP90AB1, PABPC1, CALU, PKM, HNRNPA2B1,
ALCAM, TFPI, CANX, TIMP1, CALD1, FTL, RPS27A, SLC38A2, UBR5, CLIC4, MAP1B, TPI1, VCL, PDE4D, PDIA4, IL6ST, UQCRB, PDLIM5, CAV1, P4HB, MT2A, POTEF, GARS1, HERPUD1, NUCKS1,
ITGB1, ATP1B3, YWHAB, B2M, PFN1, TM4SF1, TOP2A, TUBA1B, TMED9, EIF4A1, SH3BGRL3, CAP1, CALM1, S100A6, SRGN, POSTN, DCBLD2, ICAM1, VDAC1, ZC3HAV1, OAZ1, ROBO1, SEC61G, LMAN1, PDIA3,
YBX1, TGFBI, JAG1, ARL6IP1, LOX, NAP1L1, SAMD9, PRKDC, ERC2, PDIA6, KDM3A, WSB1, TPM1, TPM2, GLIPR1, ACTG1, CALM2, CYB5R3, MBNL1, SPDYA, PALLD, RPS19, CSF1, CDH2, CST3
